Gene set: NH-125
Species: Homo sapiens
Database: Harmonizome dataset LINCS L1000 CMAP Chemical Perturbation Consensus Signatures
Set type: small molecule perturbation
Association: gene-small molecule associations by differential expression of gene following small molecule perturbation
Measurement: gene expression by L1000 assay

Decreased expression (2):
DNAJA3, STAT3
